BRD-A18328003_GDC-0980_MCF10A_24_h_0.37_um
Homo sapiens, Harmonizome dataset LINCS L1000 CMAP Signatures of Differentially Expressed Genes for Small Molecules

Set type: small molecule perturbation
Association: gene-small molecule associations by differential expression of gene following small molecule perturbation
Measurement: gene expression by L1000 assay

Increased expression (138):
- MAF (MAF bZIP transcription factor)
- DCN (decorin)
- ADA2 (adenosine deaminase 2)
- PTK2B (protein tyrosine kinase 2 beta)
- ZNF277 (zinc finger protein 277)
- CTSS (cathepsin S)
- CBLB (Cbl proto-oncogene B)
- GSTZ1 (glutathione S-transferase zeta 1)
- RABGAP1L (RAB GTPase activating protein 1 like)
- PAPSS2 (3'-phosphoadenosine 5'-phosphosulfate synthase 2)
- YPEL5 (yippee like 5)
- DUSP6 (dual specificity phosphatase 6)
- SLC67A1 (solute carrier family 67 member 1)
- TSC22D3 (TSC22 domain family member 3)
- PTGIS (prostaglandin I2 synthase)
- GAA (alpha glucosidase)
- CFD (complement factor D)
- DHRS3 (dehydrogenase/reductase 3)
- RAB5B (RAB5B, member RAS oncogene family)
- GPX4 (glutathione peroxidase 4)
- OPTN (optineurin)
- NOP53 (NOP53 ribosome biogenesis factor)
- RARRES2 (retinoic acid receptor responder 2)
- GRN (granulin precursor)
- CTSD (cathepsin D)
- ADIRF (adipogenesis regulatory factor)
- NMRK1 (nicotinamide riboside kinase 1)
- KDM3A (lysine demethylase 3A)
- ITGB4 (integrin subunit beta 4)
- DKK3 (dickkopf Wnt signaling pathway inhibitor 3)
- VCAN (versican)
- SEC14L1 (SEC14 like lipid binding 1)
- IGF1R (insulin like growth factor 1 receptor)
- ARMCX1 (armadillo repeat containing X-linked 1)
- CFLAR (CASP8 and FADD like apoptosis regulator)
- PROM1 (prominin 1)
- HEBP2 (heme binding protein 2)
- GSN (gelsolin)
- IGBP1 (immunoglobulin binding protein 1)
- FGD6 (FYVE, RhoGEF and PH domain containing 6)
- ADH1B (alcohol dehydrogenase 1B (class I), beta polypeptide)
- ORAI3 (ORAI calcium release-activated calcium modulator 3)
- MME (membrane metalloendopeptidase)
- STAP2 (signal transducing adaptor family member 2)
- TRIM22 (tripartite motif containing 22)
- MXI1 (MAX interactor 1, dimerization protein)
- HBP1 (HMG-box transcription factor 1)
- RPS27L (ribosomal protein S27 like)
- LXN (latexin)
- SULF1 (sulfatase 1)
- TP53TG1 (TP53 target 1)
- NPEPL1 (aminopeptidase like 1)
- HLA-DQA1 (major histocompatibility complex, class II, DQ alpha 1)
- LRP10 (LDL receptor related protein 10)
- GUSBP3 (GUSB pseudogene 3)
- IFITM1 (interferon induced transmembrane protein 1)
- SERPINF1 (serpin family F member 1)
- LTBP2 (latent transforming growth factor beta binding protein 2)
- RNASE4 (ribonuclease A family member 4)
- VNN1 (vanin 1)
- CITED2 (Cbp/p300 interacting transactivator with ED-rich tail 2)
- ARMCX2 (armadillo repeat containing X-linked 2)
- MXRA5 (matrix remodeling associated 5)
- PNRC1 (proline rich nuclear receptor coactivator 1)
- CYP4B1 (cytochrome P450 family 4 subfamily B member 1)
- TUBA1A (tubulin alpha 1a)
- TPP1 (tripeptidyl peptidase 1)
- BASP1 (brain abundant membrane attached signal protein 1)
- SMAD3 (SMAD family member 3)
- F2R (coagulation factor II thrombin receptor)
- SYNE2 (spectrin repeat containing nuclear envelope protein 2)
- SNCA (synuclein alpha)
- POLD4 (DNA polymerase delta 4, accessory subunit)
- SPARC (secreted protein acidic and cysteine rich)
- BNIP3L (BCL2 interacting protein 3 like)
- APOD (apolipoprotein D)
- GBP2 (guanylate binding protein 2)
- CST1 (cystatin SN)
- MAN2B1 (mannosidase alpha class 2B member 1)
- SERPINE1 (serpin family E member 1)
- FEZ1 (fasciculation and elongation protein zeta 1)
- FN1 (fibronectin 1)
- LAMC2 (laminin subunit gamma 2)
- SLC38A2 (solute carrier family 38 member 2)
- STN1 (STN1 subunit of CST complex)
- NPDC1 (neural proliferation, differentiation and control 1)
- EFNA1 (ephrin A1)
- EGFR (epidermal growth factor receptor)
- 1060P11.3
- PCBP2 (poly(rC) binding protein 2)
- CDH13 (cadherin 13)
- STC1 (stanniocalcin 1)
- IGFBP7 (insulin like growth factor binding protein 7)
- ITGB5 (integrin subunit beta 5)
- IDS (iduronate 2-sulfatase)
- LOC100272216
- ZBTB16 (zinc finger and BTB domain containing 16)
- MKNK2 (MAPK interacting serine/threonine kinase 2)
- PDCD4 (programmed cell death 4)
- MUC1 (mucin 1, cell surface associated)
- VAT1 (vesicle amine transport 1)
- GAS6 (growth arrest specific 6)
- C1RL (complement C1r subcomponent like)
- NT5E (5'-nucleotidase ecto)
- KRT19 (keratin 19)
- SOX4 (SRY-box transcription factor 4)
- WDTC1 (WD and tetratricopeptide repeats 1)
- FHL1 (four and a half LIM domains 1)
- THBS1 (thrombospondin 1)
- MAP1B (microtubule associated protein 1B)
- RBKS (ribokinase)
- DIAPH2 (diaphanous related formin 2)
- N4BP2L1 (NEDD4 binding protein 2 like 1)
- TCF4 (transcription factor 4)
- GNPTAB (N-acetylglucosamine-1-phosphate transferase subunits alpha and beta)
- R3HDM4 (R3H domain containing 4)
- ASMTL (acetylserotonin O-methyltransferase like)
- TFPI2 (tissue factor pathway inhibitor 2)
- PYCARD (PYD and CARD domain containing)
- PGLS (6-phosphogluconolactonase)
- FBLN1 (fibulin 1)
- FOXO3 (forkhead box O3)
- CFB (complement factor B)
- BTG1 (BTG anti-proliferation factor 1)
- WDR45 (WD repeat domain 45)
- TFPI (tissue factor pathway inhibitor)
- PRAF2 (PRA1 domain family member 2)
- DUSP22 (dual specificity phosphatase 22)
- ATP9A (ATPase phospholipid transporting 9A)
- RASSF2 (Ras association domain family member 2)
- FBN1 (fibrillin 1)
- TLE5 (TLE family member 5, transcriptional modulator)
- ACKR3 (atypical chemokine receptor 3)
- RAB13 (RAB13, member RAS oncogene family)
- LUM (lumican)
- MTSS1 (MTSS I-BAR domain containing 1)
- AREG (amphiregulin)
- ATP5MC2 (ATP synthase membrane subunit c locus 2)

Decreased expression (106):
MELK, NPTX2, CKS2, TACC3, RCAN1, UBE2S, CHST2, GAL, BIRC5, PSRC1, SCG2, RRM2, DIO2, NDC1, HAT1, AURKA, LBR, ATP1B1, HSPA14, DLGAP5, TMPO, PARP2, RAD51C, LRRC59, SPC25,
NEFL, LYN, CCNA2, GINS1, NCAPG2, CIAPIN1, RAD23B, MYBL2, CCT2, KIF20A, CDC25A, CENPA, SPDL1, SRSF3, ASNS, NEIL3, ZWINT, FOSL1, NAV3, PHGDH, PLK1, CEP55, EZH2, SNRPB, CDKN3,
SNAP25, DEPDC1, DLK1, CXCL14, TIPIN, NAA15, TOP2A, MAK16, YKT6, PRC1, NCAPG, H4C3, NEK2, DBF4, NPY, MLLT11, NCAPH, ABCE1, TPX2, CDC6, SHCBP1, LTF, TFAM, SMC2, ELP1,
AMD1, GTSE1, DDX39A, DTL, SUV39H1, PBK, ANP32E, PSAT1, KIF18B, LEF1, POLR3G, PPIF, FGFR3, LSM6, POLE2, BUB1, VRK1, LMNB1, MCM10, EXOSC9, NOP56, CDC20, HSPD1, TMX2, TRA2B,
PCDH9, RGS2, SERPINI1, CDK1, GINS2, FEN1
